Organism: Homo sapiens
Source: Enrichr library LINCS L1000 Chem Pert
Set type: genes differentially expressed after treatment with a drug or compound
Resource: https://clue.io/

Up-regulated or higher (59):
- ADA (adenosine deaminase)
- ADIRF (adipogenesis regulatory factor)
- AKAP12 (A-kinase anchoring protein 12)
- ANKRD6 (ankyrin repeat domain 6)
- APOC1 (apolipoprotein C1)
- APOD (apolipoprotein D)
- ARID5B (AT-rich interaction domain 5B)
- ARMCX3 (armadillo repeat containing X-linked 3)
- ATP1B1 (ATPase Na+/K+ transporting subunit beta 1)
- BEX4 (brain expressed X-linked 4)
- BST2 (bone marrow stromal cell antigen 2)
- BTG2 (BTG anti-proliferation factor 2)
- C3 (complement C3)
- CEBPD (CCAAT enhancer binding protein delta)
- CFB (complement factor B)
- CHRDL1 (chordin like 1)
- CNN1 (calponin 1)
- COL14A1 (collagen type XIV alpha 1 chain)
- COMP (cartilage oligomeric matrix protein)
- CRYAB (crystallin alpha B)
- CTSH (cathepsin H)
- CYP1B1 (cytochrome P450 family 1 subfamily B member 1)
- CYP4B1 (cytochrome P450 family 4 subfamily B member 1)
- DCN (decorin)
- DEPP1 (DEPP autophagy regulator 1)
- EOLA2 (endothelium and lymphocyte associated ASCH domain 2)
- FADS3 (fatty acid desaturase 3)
- FBLN1 (fibulin 1)
- FILIP1L (filamin A interacting protein 1 like)
- GLUL (glutamate-ammonia ligase)
- GOLGA8A (golgin A8 family member A)
- GPC4 (glypican 4)
- H2AC6 (H2A clustered histone 6)
- HLA-E (major histocompatibility complex, class I, E)
- INSR (insulin receptor)
- ITGA7 (integrin subunit alpha 7)
- LAPTM4B (lysosomal protein transmembrane 4 beta)
- LCN2 (lipocalin 2)
- LMOD1 (leiomodin 1)
- LPL (lipoprotein lipase)
- LTBP3 (latent transforming growth factor beta binding protein 3)
- MATN2 (matrilin 2)
- MFAP5 (microfibril associated protein 5)
- NEFH (neurofilament heavy chain)
- PDZK1IP1 (PDZK1 interacting protein 1)
- PLN (phospholamban)
- RRAGD (Ras related GTP binding D)
- S100A8 (S100 calcium binding protein A8)
- S100A9 (S100 calcium binding protein A9)
- SCD (stearoyl-CoA desaturase)
- SEMA3C (semaphorin 3C)
- SFRP4 (secreted frizzled related protein 4)
- SLC1A4 (solute carrier family 1 member 4)
- ST6GAL1 (ST6 beta-galactoside alpha-2,6-sialyltransferase 1)
- STOM (stomatin)
- TAGLN2 (transgelin 2)
- UBXN4 (UBX domain protein 4)
- VAT1 (vesicle amine transport 1)
- YBX3 (Y-box binding protein 3)

Down-regulated or lower (85):
AKR1B10 APOBEC3B ASF1B ATAD2 AURKB AUTS2 C6orf62 CBX5 CCND1 CDC25A CDC45 CDC6 CDK1 CENPE CENPU CKS1B CSE1L DHFR DNAJC9 DSCC1 DTL DUSP6 EFHD2 ELOVL6 ENPP1
EREG ETV1 FABP5 FANCI FANCL FEN1 FOSL1 GGH GINS1 GINS2 HHEX HMGB2 IGF2BP3 IKBKE JADE2 KIF18B LIG1 MAD2L1 MAP7 MCM10 MCM2 MCM3 MCM4 MCM5 MCM7
MYBL1 NET1 NPY NT5E OLFM1 PBK PCLAF PCNA PDE4B PEG10 PHLDA1 POSTN PSRC1 PTPRN2 RACGAP1 RAD51AP1 RANBP1 RBBP8 RFC3 RIN2 RRM2 SMC2 SOSTDC1 STC1 STX1A
SUV39H1 TFPI2 TIMELESS TMEM158 TOP2A TRIP13 TYMS UBE2C YKT6 ZWINT

Set: LJP006 HS578T 24H-selumetinib-0.12
